Organism: Mus musculus
Source: Enrichr library RNAseq Automatic GEO Signatures Mouse
Set type: genes differentially expressed between conditions of a GEO RNA-seq study

Up-regulated or higher (250):
Tshr, Gas1, Smoc1, Etv4, Zcwpw1, Gpc4, Axl, Xlr3a, Gfra1, Crispld2, Myof, Capn6, Wfdc2, Adcyap1, Tacr3, Fibin, Pygl, Tenm4, Otx1, Fap, Aldh3a2, Epb41l2, Mtmr10, Osr1, Cyp4v3,
Phactr2, Kcnip1, Mcpt4, Nup62cl, Ddit4l, Fam163a, Echdc2, Fgf20, Cntn4, Mdk, Isoc2a, Steap2, Mfap4, Gm7308, Cdkn2b, Crlf1, Cdkn1c, Tshz2, Lynx1, Scel, Parp9, Pnma8b, Bsg, Tekt2, Rps4l,
Otx2, Ptx3, Creld2, Creb3l1, Niban1, Calr, Tpsb2, Kcnk2, Tspan2, C1ra, Zbtb16, Ly6e, Rflnb, Cxcr4, Crtac1, Abhd3, Pde8b, H2ac11, Postn, Hexb, Cthrc1, Ano5, Grid2, Slc19a1, Cldn22,
Mgat3, Ddost, Tppp3, Nnat, Cavin3, Cndp2, Prss33, Clmn, Islr, Msc, Igsf23, Acsm4, Siah3, Slc35d1, Selenbp1, Rpl7-ps9, Dab2, Galnt3, Suv39h1, Mctp2, Gm11875, Lrig1, Fbln1, Cspg5, Scube3,
Plagl1, Adam23, Gpc3, Pcdhga2, Aldh1a7, Iqschfp, Fxyd3, Grem2, Cldn24, Tmcc3, S100a6, Rgs4, Wnt4, Gsap, Adamts5, Adamts1, Klf4, Cst3, Ar, P3h1, Igfbp2, Tafa1, Fkbp2, Prdx4, Pdia6, Slc6a15,
Loxl1, Papss2, Tmem200c, Abhd2, Otoa, Gm9372, Pcdhgb4, Adra2a, Cma1, Krt23, Pde1b, Wscd1, Aard, Ano6, Lurap1l, Rps16-ps3, Tmem108, Nhlh1, Itga5, Dlx5, Mest, Spats2l, Ifi30, Spryd3, Rspo1,
Gm15937, Ccbe1, CAAA01147332.1, Mael, Oc90, Ppfibp2, Chst9, Agr3, H2-M3, Nid2, Pdia5, Rbp1, Gm5703, Ctsl, B4galt6, Mfrp, Meioc, Trdn, Egfem1, Rab3b, Matn1, Tgm2, Rigi, Gm37116, Dynlt1-ps1,
Olfm1, Arsi, Stim2, Slc19a2, Nos1, Rassf4, Rdh10, Cntn6, Phlda1, Gbp2, Ckmt1, Mfge8, Rcn3, Grn, Il1rl1, Plk2, Thsd4, Bbox1, Tpm2, Cilp, Stra6, Hdc, Medag, S100a11, Chrd,
Zfp385a, Atp2b2, Bnc1, Aifm2, Klhdc7a, Phyhd1, Gm10241, Gm14046, Efna5, Osmr, Stag3, Dhrs3, Gbp11, Igfbp3, Engase, Sdf2l1, Dapl1, Apobec3, Gm28344, Tmem59l, Arhgap20, Naip1, Bricd5, Ifih1, Gpat2,
Pde1a, Agr2, Ehd2, Kcna5, Aldh1a2, Pnpla3, Cyth1, Pgm5, Slc26a7, Ntrk1, Masp1, Syt2, Rgs9, Cdc20, Cltrn, Anpep, Tmprss4, Ppib, Crocc2, Adamts16, Paqr4, Plk1, Nkain3, Vmo1

Down-regulated or lower (250):
Rspo3, Frk, Rasgef1b, Chst11, Adgrg2, Htr1b, Tcaf2, Sgk1, Strip2, Olfml3, Lancl3, Obox3, Ccdc78, Alpk2, Colgalt2, Trnp1, Pcdh20, Arhgef6, Wnt11, Birc2, Ppp1r3d, Pou4f3, Parm1, Ermn, Pcsk6,
Tmem229b, Daam1, Abcg8, Srgap1, Dct, Kdm6a, Ell2, Chst2, Usp33, Epyc, Enpep, Hgf, Gdap1, Prox1, Ano1, Pla2g7, Ntng2, Rnf141, Mcoln3, Grpr, Rgs6, Slc45a2, Zfp36l2, Dcn, Abcg5,
Rtn4rl2, Dnase1, Vstm2a, Vash1, Tmem132d, Eif2s3x, Cbln1, Gata3os, Idi1, Fbln2, Nceh1, Zfp503, Syt4, Sdhaf3, Pus3, Slc12a2, Hes5, Btbd9, Cmya5, Impa1, Sgpp1, Prune2, Ntmt2, Arhgef26, Tspear,
Rasgef1c, Rapgef5, Rnf138, Bpifb3, Cyp4x1, Gad2, Lgalsl, Tyr, Upp1, Gm3411, Atg12, Ndst3, Zfp781a, Bsnd, Dynll2, Cyria, Ints13, Gm20482, Tnfrsf8, Taf13, Znhit6, Stx16, Adcy5, Nkx6-1, Isl2,
Znrf2, Gramd2a, Rai14, Kcne1, Smad6, Myo6, Tmprss3, Itga4, Slc24a5, Schip1, Id1, Btc, Slc7a8, Zfp2, Gata3, Ccdc3, Usp49, Smad9, Atp8a1, Gas6, Rhox4b, Wscd2, Phyhipl, Id2, Mtrf1,
Gpld1, Srfbp1, Chrnb3, Il17ra, Fam78a, Nectin3, AF529169, Bcl11b, Rprm, Esrp1, Prss22, Eif5a2, Itih5, Trib1, B3galt2, Scnn1g, Kcnc4, Vldlr, Kif26a, Mitf, Lrrc75b, Sstr2, Kctd9, Oprl1, Meis1,
Rasd2, Syt6, Lypd6b, Sim2, Arap2, Rbbp8, Pik3r3, Bcl2l14, Smad7, Pwwp3b, Tlr4, Padi1, Gpm6a, Id4, Ubtd2, Hlcs, Zfp738, Luzp2, Fgf16, Esrrb, Gtpbp4, Prickle1, Dll1, Xkr6, Rnf128,
Nxpe3, Pcdhac2, 4921524J17Rik, Cftr, Pax3, Kirrel3, Lum, Calb1, Fam217b, Arhgap42, Gm14226, Shroom1, Sh3rf2, Sh3rf1, Kcnq1, Nanp, Nipal1, Mob4, Unc5b, Scn11a, Dkk2, Prrt1b, Stambpl1, Vdr, Ccdc148,
Sh3bgrl2, Ankrd6, Unc13c, Rnf152, Selenot, Slc25a17, Pcdhb18, Bmper, Abcg1, Orc4, Kctd8, Rab37, Ror1, Cux2, D3Ertd751e, Bmp4, Tac1, Fgfr3, Atoh1, Ablim1, Tuba4a, Dpp10, Stx4a, Mccc1, Kdm5c,
Lmo3, Lrp2, Acp7, Camk1d, Vwc2, Pcdhb16, Ldlrad3, Dclk1, Adamtsl1, Sptssa, Gm26992, Hmgcs2, Igf1, Hltf, Grxcr1, Tns1, Cd44, Grhl1, St8sia3, Cyp39a1, Atoh8, Pacsin1, Ehd3, Frzb, Cept1

Gene list: Esrp1 Hearing Disrupt Cochlear GSE90821 1
Study: GSE90821
